Perturbed factor: MEF2D (DataSet_03_163)
Species: Homo sapiens
Database: KnockTF
Method: differential expression after knockdown or knockout of a transcription factor or cofactor; direction is not given

Most changed genes, in the source's order (500):
CFAP52, SSX2IP, CCDC63, SIGLECL1, CD200, IL3, GALNTL5, RPRM, FUT1, HTRA4, SMC1B, ZNF233, LOC440335, PLPPR5, PRDM5, LYG2, CSPG4, MAGEB4, G0S2, LINC01587, KRTAP15-1, DBH, SLC7A11, LINC01549, CST13P,
GDAP1L1, ZNF835, RBM11, CSF3, ASNS, PCDHB19P, TMEM213, FAM120A2P, NLGN1, TBX22, INHBE, SNTN, AZU1, LINC00652, ATF3, EGR2, FGF11, MAL, TRIB3, CTH, STON1, ABCG4, CSF3R, TMCO5A, MC4R,
KRT28, C11orf96, ADM2, MAS1L, CLUL1, SP7, FLJ36000, OTOA, STC2, TNP2, GPR142, PZP, IL17F, CHAC1, ISL1, RHOB, HS3ST4, FGF21, FGF19, ZFP57, SHISA3, ANGEL1, RAB39B, GNG3, DDIT4,
ALDH1L2, INSRR, RDH12, NALCN, SLC6A9, SPATS1, CYSLTR1, HSPA1A, LILRA3, LOC541473, GDF15, SOST, APOF, AREG, CDH5, LIN28A, EGR1, DNASE1L2, SLITRK2, LINC01011, ITGBL1, CELF6, TCN1, RNF144B, EDIL3,
KCNE2, SLC25A41, ALPK2, PCDH20, ACTN2, CAGE1, RBBP9, SPRR2G, DNAJB8, DDIT3, FAM47E, TNFRSF18, TTPA, KLHDC7B, TSC22D3, NRSN1, TPD52L3, CLDN2, IFIT1, ARL14, SLC7A1, GRK1, AFAP1L2, MYH2, MYH13,
MFSD6L, COXFA4L2, HSPA2, RIBC1, MGC16275, ODAD4, PMAIP1, SOX17, SCRG1, MS4A2, TLR1, FMO3, VIT, EGR4, SH3BP2, TPPP2, LCE1E, DYNAP, ERICH3, HSPA8, SAMSN1, DUSP1, TUBE1, IGFBP1, SLC22A13,
ACTL7A, TEX101, KCNK9, ST6GALNAC1, REXO1L1P, TMEM88, ISL2, RGCC, FBLL1, BCHE, FOS, AGBL2, SESN2, TMC5, SCG5, OR1G1, SLC22A15, SPMIP8, SH3TC2, MYH6, TRIM3, NKAIN4, PPP1R15A, PCK2, YWHAH-AS1,
ARRDC4, PHLDA1, TRHDE, SPRED2, MAGEB1, COLGALT2, NMNAT3, SLC10A7, SH2D5, HS6ST2, CXCL3, PCDHB18P, SEC14L4, FDCSP, PDZK1IP1, CYSLTR2, CCIN, LOC100129794, CREB5, FAR2, CYBB, CACNG5, DCLK2, GAPT, PPFIA4,
H1-0, SLC51A, STYK1, KLK10, HOXB9, VLDLR, VAT1L, FAM43A, ROBO4, NHLH2, SARS1, CYP2A7, MYB, TECTA, CFHR2, CARS1, GLYCAM1, GPR171, MAP1B, CACNG3, SV2A, FAM110B, RAB42, TXLNB, SRPX,
ECEL1, RRM2, ESX1, VWC2L, ZFP69B, CIROZ, WWC2-AS2, ANKRD1, TFCP2L1, SLITRK4, SPTA1, SLC3A2, RPRML, PRAMEF8, CDKN2B, ANKRD24, IL23A, JUN, CXCR3, GFRA2, NIBAN1, KLF4, CKMT1A, SOX1, CELA3B,
PACSIN1, GAPDHS, DCDC1, INSL4, NUTM2D, DLEC1, BEST1, ERRFI1, KCNJ15, ANKRD30BL, LPCAT4, PPM1K, CCL5, LOC730227, SLC15A2, JDP2, AGR3, RIPPLY1, CALCR, OR6Y1, TMEM156, TTTY6, HOPX, SSTR5, AKNA,
TINAG, STAB2, TNFAIP6, H2AC6, CLEC18A, PABPC1L, PIK3C2G, POLR1A, IBSP, SOSTDC1, GJA4, CYP7B1, TMEM154, MTHFD2, RASD1, GAP43, KDM6B, EREG, HSPA12B, H4C7, CRISPLD1, EFCC1, TLR9, SNHG1, PXK,
LRP2BP, FBXO9, GARS1, BRINP3, PDZD7, CD160, VNN3P, DNAAF8, EPO, IL38, ZBTB12, NR0B2, B3GAT1, BLTP3A, TMCC3, GPT2, PSG2, SULT1E1, RACGAP1P1, PDE11A, TAS2R39, TCP11L2, GABRG1, KLF1, SULT1C4,
FIGNL1, MAFF, ANO3, GTPBP2, GAL3ST4, SCEL, RAD9B, OSBPL9, SYNE3, TMIGD2, P2RX7, CXCL2, BFSP2, NEAT1, PFKFB4, ARIH2OS, PLAU, GAS5, TEC, TSLIG3B, CCK, PBDC1, PABIR3, PRINS, NXPE1,
CXCL8, GBP5, PRY2, KLK15, FAM133A, DACT3, H2AC8, CCDC89, ADAMTS12, IL21R, KCNK15, EXD1, HLA-DRA, RIN2, DMRTB1, TMC7, ARHGAP9, PIERCE2, DUSP5, KLF10, CIMAP1A, S1PR3, KCNJ8, TTTY12, IER2,
RTP3, CBLN1, JUNB, ROS1, ST8SIA1, NRG4, DIO1, SSTR2, SLC7A5, GJA1, PPY2P, VEGFA, HLF, CD72, BMP2, FOSB, CBFA2T3, POFUT1, CACNA2D4, FABP3, PLK3, ENPP3, CELF5, OLAH, PSAT1,
TTLL10, GPR45, MAP1A, ZNF90, LENG9, FUT3, CRACR2A, CLDN14, WFDC13, TGFB2, CEBPG, NEURL3, KIF21B, CER1, AKAP3, ECM1, COX7A1, MEP1B, SLC51B, TNFRSF12A, KLRC2, TTC39B, RAP1GAP2, GSG1L, C10orf62,
RND1, SRD5A2, CYBRD1, CEBPB, SLC1A4, TMPRSS9, NOSTRIN, GLYATL1, SLC5A10, RHOU, KCNK13, FBXW10, PCDHB6, SLC32A1, EPHA2, GIMAP1, CELSR2, DNAJA1, LRRC31, ARHGAP5-AS1, LENEP, FLJ40852, ABCC5, CXCL1, TCAM1P,
CDKN2C, IL1RN, YPEL2, WNT5A, NR4A2, H2AC1, PDZD2, OR6M1, TBX15, DRD5, TET3, SDS, JAKMIP3, TUFT1, OR2M2, GRPEL2, TMIE, S100P, RBMY1B, ST6GALNAC5, UTS2B, YARS1, HAL, TMEM268, PIP5K1B,
CRIPTO, NNMT, HS6ST3, KIF25, CROT, DHRS9, PRPH2, RAB33B, RASSF9, SLC66A1, NECAB2, CHRNA3, SSBP2, FA2H, CAMK4, SLC30A2, NRG3, PGM5-AS1, PACS1, LONRF2, SMOX, ABLIM3, SEPSECS, HORMAD2, KLK8
